Tazarotene_SW 900
Homo sapiens, Harmonizome dataset Tahoe Therapeutics Tahoe 100M Perturbation Atlas

Tazarotene perturbation in SW 900 cell line (Tahoe Therapeutics)

Set type: drug perturbation
Association: gene-drug perturbation associations by differential expression of gene following drug perturbation
Measurement: gene expression by RNA-seq

Increased expression (100):
- P4HB (prolyl 4-hydroxylase subunit beta)
- GPRC5A (G protein-coupled receptor class C group 5 member A)
- BHLHE40 (basic helix-loop-helix family member e40)
- TGM2 (transglutaminase 2)
- ICAM1 (intercellular adhesion molecule 1)
- HNRNPA1 (heterogeneous nuclear ribonucleoprotein A1)
- PPP1R15A (protein phosphatase 1 regulatory subunit 15A)
- NRIP1 (nuclear receptor interacting protein 1)
- FOSL1 (FOS like 1, AP-1 transcription factor subunit)
- HMGB2 (high mobility group box 2)
- HIVEP2 (HIVEP zinc finger 2)
- PCBP1 (poly(rC) binding protein 1)
- ARAP1 (ArfGAP with RhoGAP domain, ankyrin repeat and PH domain 1)
- EGR1 (early growth response 1)
- NFKB1 (nuclear factor kappa B subunit 1)
- TMA7 (translation machinery associated 7 homolog)
- ABTB2 (ankyrin repeat and BTB domain containing 2)
- TOM1 (target of myb1 membrane trafficking protein)
- IGF2 (insulin like growth factor 2)
- TUFT1 (tuftelin 1)
- SPSB1 (splA/ryanodine receptor domain and SOCS box containing 1)
- MED26 (mediator complex subunit 26)
- NOCT (nocturnin)
- RNASEH2A (ribonuclease H2 subunit A)
- SMG7 (SMG7 nonsense mediated mRNA decay factor)
- ELOVL5 (ELOVL fatty acid elongase 5)
- TSC22D2 (TSC22 domain family member 2)
- QKI (QKI, KH domain containing RNA binding)
- FERMT2 (FERM domain containing kindlin 2)
- FHIP1A (FHF complex subunit HOOK interacting protein 1A)
- RYBP (RING1 and YY1 binding protein)
- PRKCI (protein kinase C iota)
- TRAF3 (TNF receptor associated factor 3)
- PNN (pinin, desmosome associated protein)
- ANKRD33B (ankyrin repeat domain 33B)
- DOT1L (DOT1 like histone lysine methyltransferase)
- DPM1 (dolichyl-phosphate mannosyltransferase subunit 1, catalytic)
- MXD1 (MAX dimerization protein 1)
- HBS1L (HBS1 like translational GTPase)
- FOXJ3 (forkhead box J3)
- AHDC1 (AT-hook DNA binding motif containing 1)
- LRRFIP2 (LRR binding FLII interacting protein 2)
- EPB41L2 (erythrocyte membrane protein band 4.1 like 2)
- RPL3 (ribosomal protein L3)
- USP12 (ubiquitin specific peptidase 12)
- RARA (retinoic acid receptor alpha)
- SGPP1 (sphingosine-1-phosphate phosphatase 1)
- SLC43A3 (solute carrier family 43 member 3)
- PPP1R2 (protein phosphatase 1 regulatory inhibitor subunit 2)
- DCTN1 (dynactin subunit 1)
- ERI1 (exoribonuclease 1)
- RAB8B (RAB8B, member RAS oncogene family)
- SERPINE1 (serpin family E member 1)
- ADM (adrenomedullin)
- BCL3 (BCL3 transcription coactivator)
- TSC22D4 (TSC22 domain family member 4)
- ARGLU1 (arginine and glutamate rich 1)
- RAB5B (RAB5B, member RAS oncogene family)
- HDAC3 (histone deacetylase 3)
- SCAF4 (SR-related CTD associated factor 4)
- MTMR2 (myotubularin related protein 2)
- MXRA7 (matrix remodeling associated 7)
- ALG9 (ALG9 alpha-1,2-mannosyltransferase)
- RPS18 (ribosomal protein S18)
- PEX3 (peroxisomal biogenesis factor 3)
- ERLIN1 (ER lipid raft associated 1)
- DTL (denticleless E3 ubiquitin protein ligase adapter)
- SNX3 (sorting nexin 3)
- YAP1 (Yes1 associated transcriptional regulator)
- MED15 (mediator complex subunit 15)
- CRKL (CRK like proto-oncogene, adaptor protein)
- OTUD6B (OTU deubiquitinase 6B)
- EEF1A1 (eukaryotic translation elongation factor 1 alpha 1)
- DCUN1D3 (defective in cullin neddylation 1 domain containing 3)
- SIAH1 (siah E3 ubiquitin protein ligase 1)
- LEMD3 (LEM domain containing 3)
- CCDC126 (coiled-coil domain containing 126)
- ARL6 (ARF like GTPase 6)
- INCENP (inner centromere protein)
- CDK11B (cyclin dependent kinase 11B)
- RPS2 (ribosomal protein S2)
- ITPR3 (inositol 1,4,5-trisphosphate receptor type 3)
- MYOCOS (myocilin opposite strand)
- SLC6A13 (solute carrier family 6 member 13)
- RASSF3 (Ras association domain family member 3)
- H1-4 (H1.4 linker histone, cluster member)
- LHFPL6 (LHFPL tetraspan subfamily member 6)
- RNF19A (ring finger protein 19A, RBR E3 ubiquitin protein ligase)
- SDC3 (syndecan 3)
- CEP85L (centrosomal protein 85L)
- PER1 (period circadian regulator 1)
- LRRC1 (leucine rich repeat containing 1)
- PLXNB2 (plexin B2)
- TNPO3 (transportin 3)
- RPS3A (ribosomal protein S3A)
- DR1 (down-regulator of transcription 1)
- MOB3B (MOB kinase activator 3B)
- HNRNPDL (heterogeneous nuclear ribonucleoprotein D like)
- CRY1 (cryptochrome circadian regulator 1)
- CDK5RAP1 (CDK5RAP1 mitochondrial tRNA methylthiotransferase)

Decreased expression (100):
GAPDH, PTGS2, FN1, CYP1B1, HSP90B1, NRG1, HSPA5, PTMA, CANX, SQSTM1, ITGA1, EXT1, ASPH, HMGA2, FTL, VIM, TMSB10, S100A6, GLIS3, IFI27, SYT1, P4HA1, TRIO, TMSB4X, SFTPA2,
PLIN2, TPT1, B2M, GBE1, RBPJ, HLA-B, AHR, ATP1B1, ENO1, ASH1L, ITGA2, OSMR, TPR, RAI14, LMNA, TXNIP, PLEKHA5, SOX4, TAS2R14, CALU, PABPC1, CD109, TMEM165, BIRC6, MRPS6,
PDE4D, EFNA5, ARID4B, HSP90AA1, HIPK2, YWHAZ, SEC31A, ETV1, ZCCHC7, CALR, ERRFI1, S100A10, NRP1, AKAP9, CXCL8, ENO2, CENPF, TXNRD1, H1-0, SLC38A2, KLHL5, RACK1, DST, HDLBP, TMEM156,
MTDH, NDRG1, USP34, RPS6, ETV6, FTH1, KCNQ5, CPEB4, CEP350, AHNAK, RICTOR, PKM, IFI16, LIMCH1, MT2A, AP3B1, RPS24, MAP1B, BASP1, IER3, PGK1, HERC4, GCC2, ARHGAP35, RPL35A
